Organism: Homo sapiens
Source: Harmonizome dataset CM4AI KOLF21J CRISPRi Gene Perturbation Atlas
Set type: gene perturbation
Association: gene-gene perturbation associations by differential expression of gene A following perturbation of gene B
Measurement: gene expression by RNA-seq

Increased expression (244):
SCIN, PCDHGB1, TNFRSF18, ITIH2, CTAGE9, GOLGA6B, SLC9A2, TUBA4B, KLK6, BDKRB2, KCNV1, ZACN, CARD6, MS4A4E, C11orf87, GABRA1, ASCL5, NFAM1, SLC15A5, BPIFC, CYP3A43, SERPINA10, ASAH2, NPAS4, TBC1D3L,
TF, TAFA3, TMEM31, OTP, CCN5, MINDY4B, GJB4, GSTM5, CLEC19A, MBD3L1, TNS1-AS1, INSYN1, DDN, RAX, PON1, UGT1A8, SPATA31A6, OR52A5, C20orf204, SMIM43, MS4A4A, HTR6, WASL-DT, MSC, FAM240A,
B3GNT6, PRICKLE4, PRDM12, BMP5, BSX, SP6, ACY3, GSTT2, MUC22, PRSS36, KHDC3L, TUBB8, SMIM32, EPCIP, FAM86B2, CIMIP2A, AVPR2, THPO, MS4A14, MAS1, FRG2C, HNF1B, PABPC1L2B, TIMD4, SAMD11,
OOSP1, C7, PRR4, TBX3, H1-6, CSAG2, CLEC6A, STX11, SRGN, LOC107986837, PKD2L1, RCVRN, CCER2, MIOX, CLDN16, CFAP65, DERPC, SLC35D3, ATP13A5, TBX20, RAET1E, WEE2, PIGR, SBK3, TMEM273,
ARL5C, NXPE4, CPLANE2, MIP, BHLHA9, HAPLN2, CATSPER1, SLPI, C3orf80, AXDND1, CALHM5, CFAP73, CXCR2, FBXO40, ACSM4, CHRNA1, ABCA13, ANTXRL, GH1, CD80, CD8A, GALNT15, ITGB7, TG, SIGLEC15,
HTR4, TMPRSS13, CDH17, FOSB, ZNF80, CRYBB3, HHATL, KAZALD1, S100A14, CEBPA, CALHM3, OR56A3, ENTPD8, KCNK4, OR2L3, KCNN4, GNG8, FCN1, SEC14L3, SCGB1A1, TMPRSS15, DLX2, CTSS, PCDH20, LMX1B,
LMX1A, CLEC18B, FAM81B, C22orf31, PODN, MS4A6A, TEX29, BTBD19, BTBD16, CYP4A22, GOLGA8J, PNLDC1, LVRN, FOXS1, MNX1, DBH, PRTN3, ANGPTL5, KCNK16, CHRDL2, CTRB1, NLRP3, C5orf46, LYPD5, TMPPE,
CD226, CCNI2, LKAAEAR1, ORM2, NGEF, TNS2, AGT, NUP210, ACADS, AFP, PPP1R36, ADRA2A, SERPING1, WWP2, POPDC2, ESPNL, PAWR, UBXN7, PIGC, CCDC181, CA9, LONRF2, MICALL2, DNAI2, NPIPB7,
TRIM65, INPP5J, ABI3BP, KRT8, NOMO1, JAK3, CABCOCO1, GDI2, SPOCK1, ANKS3, ELF4, SUGT1, ATP12A, PHPT1, COX4I1, GDI1, SSBP3, OSCAR, ZDHHC9, CIB2, PET100, DNAAF2, IREB2, AP3M1, PTPRS,
KRTAP13-4, SPPL2A, WDR6, PRKN, EPSTI1, TRIM33, PTK7, MRE11, STOX2, COL6A2, XXYLT1, ADSL, NEFH, NOVA1, TSBP1, TSR3, MRPS14, ERH, PODXL

Decreased expression (124):
TP53TG5, ZNF804B, TIGD3, DUS3L, CDH9, CFAP44, ITIH4, MAP1LC3B2, SLC47A2, MYRIP, SLC22A9, SLC39A12, TMEM81, KCND3, PSORS1C2, PRSS50, DDX43, CSNK2A3, RASSF6, SCARA5, DDX47, ACTL10, CD160, SGPP2, FCRL5,
KCNRG, TRIM73, FABP12, MMP28, BOLL, CDC20B, LOC107985101, TCIRG1, KISS1, P2RX3, CRHR1, ABCC3, TMEM272, EBF2, ZFP92, VEGFD, NAT1, TMEM238, LRRC75B, ERICH6, DPEP1, DCDC2, NIPSNAP2, TNIP1, C19orf84,
POC1B-DUSP6, MTRF1, ZSCAN18, HEBP1, C3orf62, ATP6V1E2, RAB2A, PTRH1, SCN8A, MPG, BST1, ZNF221, CCDC81, LIME1, PPP1R37, MON1A, SLC26A8, CYP3A7, GNRH1, ZNHIT3, SMTNL1, TRAPPC3, LIPE, SYNRG, KCNJ11,
NPIPA7, SAPCD1, C12orf76, RSRP1, PTH2R, MANF, VDAC1, CREBRF, GPAA1, TM9SF1, RNF10, SATB2, PIH1D1, INTS14, TTC7A, GPR160, SLC52A2, MTMR4, TIMM17A, PLEKHB1, SRSF3, MTMR2, ATP7B, TGFB2, TRIM11,
KCTD21, NELFB, TAMM41, SLC1A3, CD2AP, SIGMAR1, ISCA2, TNPO3, PRKX, DUSP3, VPS37A, GPR3, GSS, TMEFF1, TIMP3, TOGARAM1, HDGFL3, TOGARAM2, FKBP4, EFTUD2, GMPS, RGS14, TAS2R20, ALG11

Gene list: CABP1
calcium binding protein 1. Calcium binding proteins are an important component of calcium mediated cellular signal transduction. This gene encodes a protein that belongs to a subfamily of calcium binding proteins which share similarity to calmodulin. The protein encoded by this gene regulates the gating of voltage-gated calcium ion channels. This protein inhibits calcium-dependent inactivation and supports calcium-dependent facilitation of ion channels containing voltage-dependent L-type calcium channel subunit alpha-1C. This protein also regulates calcium-dependent activity of inositol 1,4,5-triphosphate receptors, P/Q-type voltage-gated calcium channels, and transient receptor potential channel TRPC5. This gene is predominantly expressed in retina and brain. Alternative splicing results in multiple transcript variants encoding disinct isoforms. [provided by RefSeq, Jul 2012] (NCBI Entrez Gene Database, 9478)
